CRCGN015_MCF10A_48H:H04
Homo sapiens, Harmonizome dataset Carcinogenome Chemical Perturbation Carcinogenicity Signatures

DMBA 99.96 um perturbation at 48 h in MCF10A (Carcinogenome)

Set type: small molecule perturbation
Association: gene-small molecule perturbation associations by differential expression of gene following small molecule perturbation
Measurement: gene expression by L1000 assay

Increased expression (52):
- HBA1 (hemoglobin subunit alpha 1)
- WIF1 (Wnt inhibitory factor 1)
- NOSIP (nitric oxide synthase interacting protein)
- CCNA1 (cyclin A1)
- CRKL (CRK like proto-oncogene, adaptor protein)
- TOMM34 (translocase of outer mitochondrial membrane 34)
- NUCB2 (nucleobindin 2)
- EVL (Enah/Vasp-like)
- DDB1 (damage specific DNA binding protein 1)
- SPRY4 (sprouty RTK signaling antagonist 4)
- FGR (FGR proto-oncogene, Src family tyrosine kinase)
- PI4KA (phosphatidylinositol 4-kinase alpha)
- ATG7 (autophagy related 7)
- CHKB (choline kinase beta)
- TNFRSF6B (TNF receptor superfamily member 6b)
- CHST1 (carbohydrate sulfotransferase 1)
- ANKH (ANKH inorganic pyrophosphate transport regulator)
- NCAPD2 (non-SMC condensin I complex subunit D2)
- GTF2H4 (general transcription factor IIH subunit 4)
- PDLIM1 (PDZ and LIM domain 1)
- SDF2L1 (stromal cell derived factor 2 like 1)
- VEGFC (vascular endothelial growth factor C)
- TSC22D1 (TSC22 domain family member 1)
- KIF5A (kinesin family member 5A)
- HMGXB3 (HMG-box containing 3)
- DUSP6 (dual specificity phosphatase 6)
- MSH2 (mutS homolog 2)
- HIRA (histone cell cycle regulator)
- FPGS (folylpolyglutamate synthase)
- TMEM101 (transmembrane protein 101)
- ZNF692 (zinc finger protein 692)
- PDLIM4 (PDZ and LIM domain 4)
- SDC4 (syndecan 4)
- CERK (ceramide kinase)
- BASP1 (brain abundant membrane attached signal protein 1)
- COL7A1 (collagen type VII alpha 1 chain)
- ATP6V1E1 (ATPase H+ transporting V1 subunit E1)
- SERPINE1 (serpin family E member 1)
- DRAP1 (DR1 associated protein 1)
- HSD11B1 (hydroxysteroid 11-beta dehydrogenase 1)
- SLC17A7 (solute carrier family 17 member 7)
- CYP1A2 (cytochrome P450 family 1 subfamily A member 2)
- HMGA2 (high mobility group AT-hook 2)
- TMPRSS6 (transmembrane serine protease 6)
- GPR27 (G protein-coupled receptor 27)
- AP4M1 (adaptor related protein complex 4 subunit mu 1)
- LGALS1 (galectin 1)
- DNMT1 (DNA methyltransferase 1)
- POLR1E (RNA polymerase I subunit E)
- LOC128966622 (putative protein N-methyltransferase FAM86B2)
- PPM1F (protein phosphatase, Mg2+/Mn2+ dependent 1F)
- ACTL6A (actin like 6A)

Decreased expression (57):
- CDC20 (cell division cycle 20)
- PSMD10 (proteasome 26S subunit, non-ATPase 10)
- TMEM50A (transmembrane protein 50A)
- WASHC4 (WASH complex subunit 4)
- PPIC (peptidylprolyl isomerase C)
- MSMO1 (methylsterol monooxygenase 1)
- MUC13 (mucin 13, cell surface associated)
- MVP (major vault protein)
- ARHGAP4 (Rho GTPase activating protein 4)
- CRNN (cornulin)
- GFPT1 (glutamine--fructose-6-phosphate transaminase 1)
- PLSCR4 (phospholipid scramblase 4)
- RAB8B (RAB8B, member RAS oncogene family)
- ATG4A (autophagy related 4A cysteine peptidase)
- CASP7 (caspase 7)
- GGPS1 (geranylgeranyl diphosphate synthase 1)
- PPCS (phosphopantothenoylcysteine synthetase)
- PLK2 (polo like kinase 2)
- AKTIP (AKT interacting protein)
- NCK1 (NCK adaptor protein 1)
- ANKRD10 (ankyrin repeat domain 10)
- RALA (RAS like proto-oncogene A)
- TP53I3 (tumor protein p53 inducible protein 3)
- CD24 (CD24 molecule)
- ALX1 (ALX homeobox 1)
- TRAM1 (translocation associated membrane protein 1)
- APPL2 (adaptor protein, phosphotyrosine interacting with PH domain and leucine zipper 2)
- CCDC51 (coiled-coil domain containing 51)
- PLAAT3 (phospholipase A and acyltransferase 3)
- NBEAL2 (neurobeachin like 2)
- IDI1 (isopentenyl-diphosphate delta isomerase 1)
- CRK (CRK proto-oncogene, adaptor protein)
- CEACAM5 (CEA cell adhesion molecule 5)
- NXF2B (nuclear RNA export factor 2B)
- RHOF (ras homolog family member F, filopodia associated)
- PRR15L (proline rich 15 like)
- TMEM255A (transmembrane protein 255A)
- VPS4B (vacuolar protein sorting 4 homolog B)
- DOK4 (docking protein 4)
- TGFBR2 (transforming growth factor beta receptor 2)
- TIMP4 (TIMP metallopeptidase inhibitor 4)
- VIL1 (villin 1)
- UBE2J1 (ubiquitin conjugating enzyme E2 J1)
- RIOK3 (RIO kinase 3)
- RBM34 (RNA binding motif protein 34)
- CRY1 (cryptochrome circadian regulator 1)
- SLURP1 (secreted LY6/PLAUR domain containing 1)
- FASTKD5 (FASTK mitochondrial RNA regulator 5)
- GALNT1 (polypeptide N-acetylgalactosaminyltransferase 1)
- HSPB8 (heat shock protein family B (small) member 8)
- CALML4 (calmodulin like 4)
- VPS4A (vacuolar protein sorting 4 homolog A)
- SLC27A2 (solute carrier family 27 member 2)
- GNA12 (G protein subunit alpha 12)
- RRAGC (Ras related GTP binding C)
- REG1A (regenerating family member 1 alpha)
- ILK (integrin linked kinase)
